OTX1
Homo sapiens, CM4AI KOLF21J CRISPRi Gene Perturbation Atlas, Harmonizome

Up-regulated genes (200):
ACKR2, ACTL7A, ADAM2, ADAMTS6, ADAMTSL5, AIRE, AMIGO3, ANGPTL6, ANKIB1, ANKLE2, ANKRD17, APOBEC3A, ARL14EPL, ARL4C, ARMH2, ASIC3, ATP1A4, C10orf120, C16orf82, C1orf146, C1QTNF1, C5orf52, CBLN3, CCER2, CCL27,
CCN3, CCNO, CD177, CD300A, CDH12, CEBPE, CEP89, CERS2, CFAP299, CHODL, CHRAC1, CHRFAM7A, CHRM4, CLEC12A, CLEC18A, CNTNAP4, COL1A2, CPB2, CRACDL, CRB1, CSMD3, DGKQ, DIO1, DLX2, DLX5,
DNAH12, EGR2, EPB42, F9, FABP9, FAH, FAM180B, FAM3D, FGF18, FGL2, FOXO4, FOXR1, GART, GATA3, GBX2, GCSAML, GFRAL, GIPR, GOLGA6A, GOLGA8N, GOT1, GPRC6A, GTF2F2, H4C12, HLA-G,
HTR6, IKZF3, IL19, IL5, INPP5J, KCNA1, KDM4C, KIF21A, KIF23, KIRREL3, KLK11, KPNA5, LAMP3, LCN15, LMOD2, LMOD3, LMX1A, LOC124906010, LY6H, MAEL, MAP3K7CL, MAP4K1, MLN, MRLN, MRPL18,
MSRB1, MSX1, MYF5, MYH13, NDST4, NIM1K, NOX1, NPC1L1, NPM2, NPR1, NR2E1, NR5A1, NTRK1, NXPE1, NXPH3, OLIG3, OR52P1, OR5K3, OTC, OTOF, OXNAD1, PAGE4, PCDH7, PCDHB6, PCDHGB4,
PDC, PDCD6IP, PFKFB2, PGR, PHOSPHO1, PLAT, PLCD4, PLCH2, PLEKHG7, PNMA6F, PRKAG3, PSKH2, PTGS2, PVRIG, RAB14, RAPGEFL1, RHOXF2B, RNASEH2B, RS1, S100A4, SCGB1A1, SDSL, SELPLG, SH2D6, SIX1,
SLC22A25, SLC22A7, SLC22A9, SLC30A10, SOAT2, SOHLH1, SOX9, SPAAR, SPDYE2, SPINK4, SPINK6, SPZ1, SRGN, ST6GALNAC1, ST6GALNAC2, STEEP1, STX11, TAS2R46, TBX19, TBX20, TCF21, TCN1, TDRD10, TEX101, TEX13C,
TEX48, TMED1, TMEM100, TMEM176B, TMEM212, TMEM225, TMEM225B, TMLHE, TRPC4, TRPM1, TRPM5, TSKU, TSSK4, TUBA3E, TUBAL3, TXNDC2, UGT2B4, UTS2R, VPREB3, WDR87, XKR3, YEATS2, ZNF132, ZNF322, ZNF629
